Organism: Homo sapiens
Source: Enrichr library Diabetes Perturbations GEO 2022
Set type: genes differentially expressed in disease samples or models against controls
Resource: https://appyters.maayanlab.cloud/#/Gene_Expression_T2D_Signatures

Up-regulated or higher (193):
HMMR MGST1 JUN NUDCD2 CCNB2 PPP1R15A CLIC6 CENPW GINS1 BUB1 FOSB STRA6 GSTO1 MKI67 MCM3 FXYD1 PBK PEX11A RND3 ITM2A TINAG ETV5 THAP2 FGL1 AARD
NYNRIN ITGA6 ATF3 RHOB NR1H4 PGA5 EID3 DTL ECT2 CSRNP1 ACAA2 PDK4 MIDN NUSAP1 GEM ARHGAP11A CHAD SPRED1 PTPN3 NR4A1 KRT8 RPL12 MAFF CDCA8 TSPAN1
ANLN MFAP4 PRR11 ITPRIPL2 EPHA1 EGR1 MCM4 MPZL2 CKS1B TPX2 NUF2 KIF15 KLF6 CKAP2 MYO16 POLE GC RAD51 PPP1R14B PTGR1 SDAD1 PLK1 ADGRL2 NREP ACOT1
UBE2C CMSS1 GLS2 CDCA7 PEG10 CXCL2 KRT19 KRT20 CENPP LRR1 FSTL1 KIF11 IER3 RRM2 FOS GPC3 BIRC5 SMC2 IER2 FGFR2 DCTD KIF2C CDK1 TTK NPAS4
TSPAN6 TMEM45A ACADL FREM2 E2F8 CRY1 CD36 IGF2 CAPN6 CENPA CCNB1 CKS2 HPGD KNSTRN SOX4 HJURP LFNG MAP3K13 FKBP10 KIF23 PRC1 SOCS6 CDC7 HMGCS2 MECOM
WWC2 FBXO5 EFHD1 NCAPH IGF2BP3 CCNA2 ETAA1 APOC1 SPDL1 GSTA4 NUP43 SLC4A3 CDKN3 MME SLC35D1 PDE4D THRA BPGM USP51 OAT FBL SLC28A3 ADAMTS9 CENPF WDR77
AGR2 ASPM EGR2 AFM SRD5A1 SKA3 RBM3 NASP MYC SPC24 ADAMTS1 IMPDH2 MLF1 FOXM1 CENPH GEN1 AMIGO3 ERRFI1 KDELR3 JUNB STIL NME4 PTGES3L CDCA2 TAF1D
FGGY SHCBP1 IMPA1 PENK ALDH1A1 ENKUR SEMA5A MAD2L1 HIGD1A CENPE PIPOX HMCN1 FIGN ITIH5 TOP2A CDC25C ATAD2 APLNR

Set: GSE41203 2Vs12Wk NonObeseDiab Mm Chip Islets
Study: GSE41203
